Organism: Homo sapiens
Source: Harmonizome dataset Carcinogenome Chemical Perturbation Carcinogenicity Signatures
Set type: small molecule perturbation
Association: gene-small molecule perturbation associations by differential expression of gene following small molecule perturbation
Measurement: gene expression by L1000 assay

Increased expression (1000):
HSPA1A, HSPB1, BAG3, ST3GAL5, RELB, EGR1, MAP7, TGFB3, DNAJB2, PPARG, DNAJB1, NFKBIA, ADGRE5, FOXO4, FAT2, MAP3K4, P4HTM, ADAM30, LPAR2, OR7A10, ANO1, EML3, SYNGAP1, GCM1, ALDOC,
SLC2A4, CASC3, MROH7, NEUROG3, ETV1, DUSP2, KISS1, CBR1, NFIL3, EFNA2, GHR, ANKRD10, TRIM11, PDE6A, PACSIN3, SFTPB, AANAT, TICAM1, PRKCD, OR10H2, HAND2, NFATC4, TAS2R13, JUN, MCOLN1,
NFKBIE, AIPL1, FKBP6, PRAF2, GPR132, EPHX3, DAZL, ZNG1A, CYB5R2, CPSF4, RPS6KA1, NANOS3, FZD1, FOXN1, PRDM5, SEMA7A, SLC22A13, EXOC6B, ICAM1, ASCC3, UCP1, EMC10, ATP8B3, TBX4, FBXO22,
HSPA6, PRAMEF13, CASK, SSX1, PRR14L, SLC12A9, ALX3, ISLR, TBCEL, ARAP1, TAAR2, LOXL1, CBR3, N4BP3, PTPN6, DUSP14, HTR1B, DNM1, PLK3, ABCC5, PCDHGB5, CIAO3, VPS50, FCHO1, IL22,
TNFSF9, NPY4R2, BACE2, GABRQ, WNT7A, NYNRIN, INPP4B, AP4E1, ACR, PTGS2, FN3K, PLSCR2, CABP5, ZNF280D, FAAP20, GPR173, SNAI1, HOXA2, GNB5, GSTM2, TSPO2, EXTL1, APBA1, IFNW1, NYX,
XCR1, GIPR, DRD5, MPIG6B, SOX30, GHSR, GNAT1, LFNG, DNAJC24, DDIT4, TEAD3, SHCBP1L, TANC2, DNAAF8, GUCY2F, TNRC6B, RSU1, PPP1R15A, AAAS, OR1E1, PRUNE1, HSD17B3, TESPA1, CRYBA4, DEPDC5,
ITPKC, GJA3, MFGE8, BCL2, PKDREJ, FGF23, GLI2, CCIN, OVOL1, POLE2, BUB1B-PAK6, ASIC4, APOL5, IGFBP3, CARD14, SSX4B, PARD6B, GNAT3, SCRT1, RABGEF1, TSKS, GRIK3, H2BC17, RFX3, HCRTR1,
MS4A5, CRYGB, OR11A1, RBMXL2, CYP2A13, FOSL1, ADAM29, OPRD1, PHF8, MAGIX, ZDHHC18, DHX29, NKX2-5, IRF1, NXF3, GPR162, NXPH4, IRF2, TBKBP1, PLCH2, HDGFL3, TEC, CACNG2, GPATCH8, FLRT1,
ADGRL1, EPHB1, CHRNA4, TAFAZZIN, H4C7, FNDC8, PAEP, CELF3, DDX4, CCDC71, CHRNA10, GATA1, RNASEL, KCNH4, FOSB, ADAM18, SIGLEC8, KRT16, GJC2, SLC24A4, MAGEC3, RAG2, BMP15, IL12A, PRKCG,
DDR1, FOXD3, GDF10, NT5DC2, PLEKHG3, STK10, CPLANE1, PAX4, PDE6H, TBC1D17, RUBCN, LGALS13, PORCN, NDUFAF5, OR1G1, HCN4, CCDC9, COLQ, CHRM5, CABP2, B3GALT4, FOLR3, RAC2, VCY1B, LINC02210-CRHR1,
ST8SIA5, TULP1, TRAPPC14, CHRM2, TSPY2, NAA11, NXF2B, SSX3, CEP41, HIC1, NRL, NR4A1, USH2A, ADH7, GNG13, FAM135A, ADAMTS9, NSD3, FSCN2, OR1A2, PDHA2, NMBR, NOTCH1, GOLGA6B, CLPX,
LRRK1, TMEM223, GP5, LUZP4, MAGEC1, KCNA3, TULP2, GFM1, OMP, ADRB3, GABRA6, PITX3, KCNE1, GTF2IRD2B, LRRC32, TERF2, MLNR, RBMY1J, CYLC2, TUBB4A, MMP26, OR7A17, ZNF510, GHRH, F2RL2,
SNTG2, PCDHGC3, KERA, LIM2, OR2F2, PLEKHH3, ADAM20, GPER1, SPICE1, NME8, TDRKH, CLDN9, GNB3, RXFP3, BMP8B, IL12B, SPO11, STIMATE, RNF122, FOXO3, KCNH1, KIAA0319, DUX4, OR10H3, CFAP46,
IKZF1, DMRT1, HSPA1B, EPB41, RNF17, PDHX, MELTF, CDH8, ZNF407, JAK3, KCTD11, IL36A, JPH2, DRD1, RUNX3, KDM7A, ZXDB, BBC3, GJA9, CHERP, ST6GALNAC2, STXBP5L, SPATA31A3, GPR85, FAM110A,
SLC10A3, TNN, KCNC1, DRAP1, POM121L2, MLLT11, CYP11A1, ETV7, SSX2, NIPBL, UPK2, CYP11B2, NFIX, CD72, CDK7, IER5, OLIG2, SLC2A1, ATXN3L, ASCL3, GABRR1, PPIL6, MC2R, OR10J1, ZNF862,
BSN, NXPH3, SPG11, CETN1, UBQLN2, AARS1, CRYGA, CTSL, ZNF143, ADCYAP1R1, EEF1AKMT4-ECE2, SRCAP, ACTL8, PURG, DCHS2, ALKBH4, MAGEC2, OVOL3, KNL1, DHPS, PLA2R1, HTR6, MTMR7, HMHB1, GLRA1,
CCDC82, BTK, SPTBN4, PITPNM3, NIPSNAP3B, CLSTN3, SLC9A3, UNC119, AVPR1A, TNFRSF8, CRX, ONECUT1, OBSCN, TTLL3, TSHZ2, SLC25A4, GDAP1L1, PFKFB2, CLDN4, REM1, GCNT4, S1PR5, LTA, ADAMTS6, GPR21,
COL4A1, SLC25A31, H2BC3, GPKOW, CCDC87, PCCB, PIK3R3, OR2F1, ZNF506, FAM3C, BARX1, CNGB1, RASSF9, YJU2B, CCDC81, ZNF750, PAX9, ADAMTS5, ADAM21, MAGEL2, FRS2, S100A5, TREX2, PSG2, TNK1,
CLCA2, TBL2, ZNF574, ZNF592, ZNF460, NPPA, KRTAP2-3, SLC17A7, CCDC33, ZPBP, ACOXL, TTC21B, EGFR, CAPN11, KCNAB3, GAGE1, ZNF214, ATF3, VAV1, EFL1, TMC7, RDH16, OR12D3, HAO1, AGO4,
DUSP4, PAX7, RAVER2, CCN6, NFKB2, RPL10L, ARPIN-AP3S2, KRT83, CDY1, CDH9, GPR88, PGK2, CYP11B1, OR1E2, DUSP21, KRT17, H2AC4, NPHP1, GPR135, CALCR, BNIP3, A4GNT, TH, LOC124903372, ARL4D,
SPIN2A, CCDC177, GDPD2, PPEF2, RNF32, FIS1, SLC5A2, XPC, GRM6, NPBWR2, VHL, HSD3B2, ZNF480, MMP27, ADAMTS7, COL19A1, ASCL2, ZNF34, C8B, GML, VPS28, TBR1, SLC7A4, TBC1D10C, SHOX,
H2AC11, SLC6A5, KCNJ10, SPATA6L, GUCA1B, POU2F1, GFRA4, KSR1, HTR1D, F13B, CDH20, TRAPPC3, YBX2, SLC19A3, SLC16A7, GSC2, EPYC, OPN1SW, LAG3, GAS1, EPHB3, DGKB, POU3F1, PRDM13, PDGFA,
NOX5, MOCOS, EFS, INHA, SRY, BTG2, CHRNB4, DKKL1, TSSK1B, PARP11, TREML2, HPSE2, SHROOM2, GRHL2, GLI3, SCAPER, ACTL7A, FHIT, HMGCS2, GSTM4, EML2, ZNF260, KIF26B, CACNA1E, LY6G5C,
GPT, ANKRD34C, TFEB, ANKRA2, SHANK1, TBX5, GCM2, SIN3B, ZNF221, ZNF154, DENND4C, MYH4, H2BC12, EGR3, CRHR2, CHEK2, DHRS12, ELOA2, NRDE2, NUDT9, OR3A2, PRH1-TAS2R14, ANKRD37, SLC18A1, IMPG1,
GJB5, KCNA1, TRIP11, SZT2, RSF1, AQP8, ADGRB3, BMP3, LMTK2, DOP1B, EIF4A3, FOXB1, OR1D2, PHF13, GSTZ1, KLHL21, HDAC7, PDE1B, LRRTM2, CLK3, TRMT9B, TMEM121, INSL5, MGAM2, MCTP2,
IFNA10, NOX3, MARCO, RBM10, ASH1L, ENTPD3, INTS6, FETUB, DIAPH3, KCND1, TAF1, DPF1, KIAA1614, ZNF280A, CSN1S1, VCAM1, C1QL1, GRK1, PPP1R2C, APOL1, SOX21, UNC93A, EDA, KRTAP1-3, SIRT4,
ARHGEF12, OR2J2, IQSEC3, VN1R1, SPTBN5, MMAB, CIBAR1, FUT7, CLIC2, TRPM8, GBX1, TPSD1, NSUN7, H2BC11, ELF5, VGLL3, MAGEA4, ODAD2, PRKCE, LALBA, SLC1A6, KCNJ5, MLLT1, GABRA1, LGALS8,
WNT2, VIPR2, ADGRF1, SIK3, ZNF674, CHODL, CCDC70, TNF, SHH, ROM1, PYHIN1, ANP32D, KCNA10, ZNF75D, BCL7B, MCF2L2, IL25, TAS2R3, ADRB1, ZBTB39, OLFML1, TESMIN, NFE2, SYN1, BNC1,
OR3A3, BTG4, CDK5R1, INHBC, PCDHGA9, ASB4, FIP1L1, TAS2R1, DTNB, KLF8, BTBD3, CLEC4E, IFNA1, TEF, MAPK4, RBP3, MPL, EYA2, CNTLN, RAD21L1, EHBP1L1, CD248, OR1A1, CCNL1, UGT2A1,
PIGZ, DNM1L, LGALS12, EN2, BCCIP, TLX3, RGN, KLHL11, TAS2R4, CBX2, GLRA3, MSI1, LGSN, RANBP17, ABCD1, HOXB8, BRSK2, CYP2C8, IKZF2, KRTAP5-3, PRLR, CFAP43, MYO3A, RGS2, ETV2,
IQCC, GCLC, ACAD10, COG2, RAX, CNTRL, CFAP68, TMEM59L, TCHH, CRTAM, PCDHA3, DHX58, DLC1, HRH4, ABCC9, BHMT2, LMO7, OR2S2, TTBK2, IFNA8, SACM1L, SLC8A1, EMX1, PCDHA10, CACNA1B,
TMPRSS2, CAMKV, ADCY10, POU1F1, KIF5A, TFAP2C, PLA2G2F, NAALAD2, UCN, TSC22D4, GPR22, MAGEB3, CNKSR2, IL10, BTN3A2, S1PR2, PRX, JMJD6, LAMB4, GJA5, CTAGE8, PRSS21, MAGEB1, TDRD12, OR7E24,
CTSV, IFNA5, TMPRSS5, KRTAP1-1, MAPK1IP1L, SIGLEC5, TNFSF14, LMF1, PINLYP, PNMA3, CCDC121, TAS2R10, LOC107985101, GAL3ST4, FAM20B, CFTR, PRDM8, DOP1A, TRPV4, GNAT2, ZIC3, SLC49A3, NRTN, TSHB, ASIC3,
SCN5A, MMP19, FEZF2, CRTC1, CLDN14, CNGA1, CRYBA1, EZH1, NECTIN1, SHANK2, MAGEA9B, HPS4, USP29, PHLDB1, TXK, LINC02854, DDX54, ANKMY1, SLC22A1, CHMP1B, MTRF1L, INSL6, PREX2, ELF4, MSH4,
IFNA16, PBOV1, LRRC31, CUL7, TRIM58, TMEM8B, POF1B, MYB, OR2J3, ADRA1A, LGI2, KIF21B, RBM15B, MROH9, TAS2R8, KLF9, UBQLN3, PLEKHS1, NRG2, HESX1, PCDH11X, GNRH1, CFAP44, P2RY1, CPT1A,
WNT10B, HINFP, DNASE1L2, CCS, CRYBB1, LCP2, RASGRF1, TEX12, OR3A1, SCN2A, KRT32, AQP5, GLP2R, GTPBP10, IFNA21, OXCT2, RANBP10, ZNF80, GRIN2D, SLC24A3, CA1, KIAA0040, BCL2L10, DENND4B, MICB,
TRHR, PLXDC1, STX6, POU2F2, PSTPIP1, INF2, ZBTB33, TRPA1, BICRA, SLC9A5, ADGRD2, RIBC2, PSG5, RCVRN, PLCG2, ATP2B4, PIK3CG, ABTB2, AGAP2, OR2B2, AMDHD2, TRAFD1, OR1D4, DPP6, FOXE3,
RFX4, ARC, ZNF780B, PTGER4, ITGA2B, PLA2G4B, SSX5, IL21, ZBTB48, TRPM4, MTNR1B, ALOX15, KCNMB3, ZFP36, B4GALT3, C5AR2, OR52A1, ARHGEF38, PAK4, PAQR5, CWH43, POU3F4, SERPINB13, SLC14A2, KLF1,
PGM5, NLRP4, NEUROD4, TPST2, B3GALT5, ATG2B, PAPOLB, SYCP1, ANKRD12, SLC6A2, NR5A1, BHLHE40, KRI1, SPMAP2, PRRG2, LIG4, VCX3A, LIMK2, GPR68, FUT2, ARHGAP45, LTB4R, H6PD, SRGAP2, BCAN,
NR6A1, LRCH3, ITGAX, C2CD2L, EPHA7, LHX1, SIRT6, MRPS2, RHD, IDH3G, LATS1, PEX5L, NOSIP, MOGAT3, UNC5C, H2BC6, FGF7, CMTR1, MPPED2, PTP4A3, CCDC22, FGD1, FFAR2, TENM4, MMP13

Decreased expression (662):
ARID5B, CRYZ, ADI1, SCAND1, TUBB6, NUP85, HAT1, POLR2I, DSG2, PPP2R3C, PLK1, ABL1, HACD3, DNAJC15, PSMG1, ETFB, CCNB2, ISOC1, CNDP2, ENOPH1, PSRC1, ACOT9, BPHL, TSPAN4, GOLT1B,
CIRBP, GTPBP8, STXBP2, FGFR4, FASTKD5, SUPV3L1, LBR, ELAC2, ZNF586, PARP2, PRCP, CEBPD, PECR, NGRN, CD320, YTHDF1, VAT1, MYBL2, TXNL4B, EAPP, B4GAT1, TOMM34, TOR1A, CDK4, EBNA1BP2,
ITFG1, CWF19L1, TM9SF3, GNAI2, DERA, LYRM1, TCEAL4, G3BP1, IDH1, KIFBP, MRPS16, TM9SF2, LGALS1, AHR, DYNLT3, DECR1, TBC1D31, TBCB, RRP12, FAIM, CMPK1, CIAPIN1, HIF1A, FABP5, SOAT2,
AKR7A2, CCNH, ANXA7, HMGA2, HEATR3, SLC25A32, DCK, IARS2, MNAT1, CTNNAL1, ARL6IP1, NANS, GATC, ITGAV, MAPK12, RAB11FIP2, MAT2A, BLMH, PXMP2, PAK1IP1, IMPA1, ABCB6, PSME1, INTS13, SLC35F2,
NDUFA9, TRAK2, AGPAT5, ANXA5, STAMBP, IFRD2, LRRC40, TLR4, SDHB, RWDD3, SMIM10L1, LOC112694756, GCSH, ADSL, BOLA2B, PFAS, PSENEN, APOE, CIAO2B, SETD6, POLR3E, GLOD4, TES, HPRT1, MAGI1,
MCAT, SLIRP, SSR1, LAPTM4A, REEP5, KIF2C, ATRAID, MTA1, CHEK1, ZBED8, SRMS, WDR18, ORC6, LRPAP1, CDC25B, CTDSP1, NHP2, PRDX4, PNO1, TIMM10, STT3A, GFUS, MAPK13, ECD, FXN,
IFNGR1, LSM5, PYDC1, MRPL33, GNG5, HIRIP3, CARMIL1, MGAT4B, ENY2, TTC27, CAB39, DNAJC9, EEF2KMT, NCK1, ANXA11, PTPN1, CCNJ, POMK, WSB2, NDUFA7, DHCR24, CAPNS1, USP22, LMAN2L, NCKAP1,
COG7, GINS4, EMC6, DENND10, TUFM, MRPL11, ACLY, PSMA6, DCTPP1, CDKN1B, HNRNPK, RAB4A, PDXDC1, ACOD1, ATP1A2, NACC2, CDCA3, PIPOX, TUBB2B, ASAH1, SEC61B, URM1, ELOC, RABEPK, RPS27A,
ITGB1BP1, AHCY, ERLIN1, COX15, PRPF4, TMEM177, POLR2K, PMPCA, SNRPC, TPX2, EMG1, SLC35A5, ATIC, SNRPD3, REG1B, RPN1, DPYSL2, ANXA1, CYB5R3, RUVBL1, TRMT61B, POLE3, POLD1, S100A10, DYNLRB1,
RALY, DUSP3, ATOX1, RDH14, SPAG5, MRPL3, POLDIP2, SPAG16, GEMIN2, PTTG1IP, ANXA4, POGLUT2, ADISSP, TCTN1, MCFD2, BRD3OS, TUSC2, SEC61G, ARL2BP, NR2F6, ZNHIT6, NIP7, RFC5, GET1, HS2ST1,
EEF1E1, GINS3, DKK3, TEX10, RAI1, TTC19, JAG1, AP1G1, ILKAP, VKORC1, ZNF593, SMIM40, RNASE7, CD99, OSBPL9, SHCBP1, KIF18A, RHOBTB1, NUP54, TFDP1, SLC9B2, MTMR6, QSOX1, TXNDC5, MRPS7,
WDR3, AGMAT, TXLNA, MTFR1, RPL26L1, HHEX, COPS7A, SF3A3, TIMM23, CSGALNACT2, R3HCC1L, NAGPA, PPP4C, DGKD, REG1A, WDR77, ZDHHC24, EMC9, TTF1, GEMIN6, OSBPL8, RAD51AP1, NUBPL, NOLC1, IGFBP7,
SHMT1, SEH1L, LSM6, BZW2, CLTB, HELLS, SRFBP1, DBI, PPT1, NCS1, MAZ, ANXA2, CEBPG, TMEM268, GTF2F2, SLC35G2, TMEM94, ROBO1, SLC35E2B, MFSD1, AP3S1, ZNF706, MRPL23, MSMO1, CGRRF1,
CRELD2, PAQR3, TAF11, SDAD1, FN1, HERPUD1, HMGN3, SELENOW, ACTA2, XPNPEP3, ATP6V1G1, GGH, WASHC4, SNRNP25, DKK1, GCFC2, DIRAS3, CCNA1, NAE1, PUS7L, SCG2, SYNM, WDR43, BRD3, POLH,
TNFSF12-TNFSF13, CENPS-CORT, AGL, ERC2, COASY, PFDN1, GTF2H5, GTF2E1, CETN2, CBX3, DTYMK, HSD17B7, EML4, WDR12, MTHFD1, ERI3, SREK1, SMNDC1, CEBPB, BCKDK, MRPL37, NDUFS6, CSTF2, EIF3CL, PRKDC,
ZNF668, ACOX2, MRPL40, TOM1L1, RPS12, SPC25, PLSCR4, AKIRIN1, HSD17B11, CNOT7, IL17RB, SOX9, GPN1, YARS2, PDIA5, TRABD, EMP2, MRPS22, DCTN5, NFU1, FASTKD3, SLC7A5, RPLP1, VIL1, CDK5RAP1,
MPO, RECQL, ZFP30, S100A7, SSB, RAP2A, ABHD6, BLOC1S1, PBLD, G6PC3, ITGA2, VPS35, PIH1D1, RPS17, ADAM17, GLRX2, GTF3C4, TUBB4B, AGPAT1, SEC23A, CD302, GATB, CUEDC2, FDFT1, DCTN4,
PEG10, AXIN1, NDFIP1, ASB13, ASDURF, EMC8, TMX1, SAMM50, SFXN1, RPA3, TXNDC15, SNRPG, MT2A, SFXN3, DENND2D, CENPA, SLC2A4RG, SNRPF, TNFRSF11A, TPM1, TEFM, ACY1, MTPAP, IGF2R, SHQ1,
DYRK4, RPS24, TVP23B, WDCP, ASTN2, NOP16, BARD1, CHMP2B, AP5S1, TRIM36, MT1H, SERPINA1, MRPL39, PDGFD, IST1, HMGCS1, PRKAR2A, RPL35, SS18L2, IKZF5, OGFOD1, SAP30BP, TFAM, PPIP5K2, PPDPF,
TMED7, DNMT3A, MRTO4, TNFRSF1A, GSR, PPIB, STOM, PON2, TDP1, THUMPD1, CANX, CCT5, TGFBR2, VPS26A, CMAS, PTTG1, POLR2C, NCOA4, TFG, CSF3R, EIF5AL1, PCSK1N, OLA1, TSPO, USP13,
GAP43, RPS3A, WWP1, HNRNPAB, PALB2, TUBGCP5, RBM42, RPGRIP1L, PAGR1, SCAMP4, NUDC, IPO4, FNBP1L, RPS2, SGMS1, TMEM115, ZNF232, NME4, COQ7, IFT52, EXO1, NEK4, SPAG4, PIEZO1, PHOSPHO2-KLHL23,
RAMP3, CDC123, RPL23A, PPP1CB, ERH, RPL39, METRN, GNB1, COPG1, P4HA1, RIPPLY2-CYB5R4, MST1R, HSPBP1, WRN, SYNJ2BP, COTL1, CISD1, ECT2, TIMCC, RNF4, ZZZ3, STIL, ANXA6, RPL37, UQCRB,
SDHAF1, SRPRB, PTPN12, COL21A1, SMARCB1, OSGEP, PHB2, WTAP, BCS1L, SPCS1, DEGS1, PCOLCE2, WBP11, MT1X, BCL7C, ZNF189, NDUFAB1, UROS, HMG20B, COX6C, COPS8, PTMA, TSLIG3A, RABGGTB, SMARCC1,
PHKA1, SMURF2, NTAQ1, LETM1, CNBP, FAF2, DSCC1, SNX17, GMFB, ANP32B, PSMB2, UTP6, METTL9, PSMA5, USP6NL, ALG5, ZMPSTE24, RFC3, CDS2, SDCBP, TACO1, PSMB7, ZWILCH, SNX6, SARAF,
DYNC1LI2, LPAR6, RPS27L, BBS7, RPL41, RALA, STK16, CNOT9, ZMIZ1, VIM, DERL2, RPL7, COQ9, GMDS, BBLN, DHX30, PRNP, ZWINT, TSEN2, SMUG1, NUP153, ETAA1, KHDC4, FAR2, DDB2,
AGTPBP1, NDC1, GGCT, GTF2F1, PTDSS1, TMEM97, WWTR1, TMED2, CENPB, AKR7A3, SRRM1, NENF, IFT25, PPP1R16B, NPM1, RMI1, RGS19, TOR1AIP2, LYRM2, RYK, UBE2C, POLR3F, CYP51A1, DCXR, SLC2A6,
S100A13, THAP4, LRP3, TUBA1B, SAP30L, SEC61A1, DHRS7B, APOB, CENPN, MRPS10, SERPINB6, CD44

Gene list: CRCGN014_HEPG2_3H:P03
3,3',5,5'-tetrabromobisphenol a 40.0 um perturbation at 3 h in HEPG2 (Carcinogenome)
